AC-24-QG69_0.01uM
Homo sapiens, Harmonizome dataset NIBR DRUG-seq U2OS MoA Box Gene Expression Profiles

Dose=0.01uM, Myricetin, Cytochrome P450 CYP3A4 Inhibitors;Androgen Receptor Ligands;Antioxidants targeting AR, CYP3A4 (Novartis, 5281672)

Link: https://pubchem.ncbi.nlm.nih.gov/compound/5281672
Set type: drug perturbation
Association: gene-drug perturbation associations by differential expression of gene following drug perturbation
Measurement: gene expression by RNA-seq

Increased expression (24):
UBC, NDUFB7, RPL35, RPS5, LGALS1, RPS19, RPL18A, EIF3K, RPL28, TMEM258, RPS3, UXT, RPS15, NDUFA11, RPS9, COX5B, FAU, RPL18, PHPT1, UBB, C19orf33, DDTL, RPL8, CENPX

Decreased expression (1):
NFKBIA
